Gene list: CPC012 HA1E 6H-BRD-K74797618-10.0
Species: Homo sapiens
Database: Enrichr library LINCS L1000 Chem Pert
Set type: genes differentially expressed after treatment with a drug or compound
Resource: https://clue.io/

Up-regulated or higher (133):
PSG1, PDK3, KCNQ2, NQO2, ARG1, NPHS1, OGT, SERPINB13, ALG8, NRXN2, CLIP1, CPD, MPZL1, NCR3, LTBP4, KRIT1, PIP, CLCNKB, PTMA, NPDC1, ITPK1, ATP6V0A1, PRR14L, DPT, NEU2,
AGL, PIP4K2A, BAHCC1, WWOX, CEP104, RASGRP2, CACNB2, KDM6A, ERO1A, DDX31, PLSCR2, RETSAT, WASHC3, ALDH3A2, APMAP, ESR1, KIF22, PLXNB2, PITPNM1, REEP4, LOC145678, OCEL1, ACD, PRAMEF11, NASP,
ZNF821, NPAS2, RBM42, MTMR7, SYTL2, MAP4K1, HUNK, ZNF407, KERA, ITM2B, RREB1, CCP110, PRDM4, MAP2K2, LDLRAP1, TLL2, ZNF83, PPIA, KIF18B, CCND2, SLC29A1, SOS2, ITPR1, CEP76, TMED5,
DTX2, FN1, HLA-DRA, ATP8B2, KCND3, LRP3, NPEPL1, CDC14B, NPRL3, DYRK3, TCF21, DCAF11, DKFZP434A062, KDM4A, KRT4, PATJ, NRIP3, ENPP1, LEPR, MAPRE3, DNMT1, LITAF, HUS1, NTRK2, PNP,
ATP5F1D, UCP3, KLHL26, RPA1, AFF1, NR4A2, ARHGAP22, ARHGAP19, SEC63, LAMP2, ABI2, TANK, PRX, TCP10L, NBR1, TRPM3, EPHA3, PTPRC, NPTN, TCP11L1, TGM1, KDM5B, RAD50, TBC1D1, XK,
LOC100508797, TGM2, GABBR2, TAX1BP1, TM9SF1, FASTKD5, TAPBPL, GSAP

Down-regulated or lower (123):
- DGKZ (diacylglycerol kinase zeta)
- CORO1A (coronin 1A)
- EIF2D (eukaryotic translation initiation factor 2D)
- CGRRF1 (cell growth regulator with ring finger domain 1)
- DOT1L (DOT1 like histone lysine methyltransferase)
- ADAMTS2 (ADAM metallopeptidase with thrombospondin type 1 motif 2)
- KAT6A (lysine acetyltransferase 6A)
- GABRA4 (gamma-aminobutyric acid type A receptor subunit alpha4)
- DIAPH2-AS1 (DIAPH2 antisense RNA 1)
- CYP2A6 (cytochrome P450 family 2 subfamily A member 6)
- CYBB (cytochrome b-245 beta chain)
- MIR9-1HG (MIR9-1 host gene)
- GAA (alpha glucosidase)
- PRKAR1B (protein kinase cAMP-dependent type I regulatory subunit beta)
- CACNB1 (calcium voltage-gated channel auxiliary subunit beta 1)
- TP53BP1 (tumor protein p53 binding protein 1)
- PSMD4 (proteasome 26S subunit ubiquitin receptor, non-ATPase 4)
- CSH1 (chorionic somatomammotropin hormone 1)
- CCN2 (cellular communication network factor 2)
- SUGCT (succinyl-CoA:glutarate-CoA transferase)
- IGFBP2 (insulin like growth factor binding protein 2)
- DLK2 (delta like non-canonical Notch ligand 2)
- ETV5 (ETS variant transcription factor 5)
- AICDA (activation induced cytidine deaminase)
- CD55 (CD55 molecule (Cromer blood group))
- FBXL12 (F-box and leucine rich repeat protein 12)
- CPS1-IT1 (CPS1 intronic transcript 1)
- AP3D1 (adaptor related protein complex 3 subunit delta 1)
- CYFIP2 (cytoplasmic FMR1 interacting protein 2)
- DKK3 (dickkopf Wnt signaling pathway inhibitor 3)
- SMIM8 (small integral membrane protein 8)
- COMT (catechol-O-methyltransferase)
- CD200 (CD200 molecule)
- FOS (Fos proto-oncogene, AP-1 transcription factor subunit)
- PRKCQ (protein kinase C theta)
- ARRB2 (arrestin beta 2)
- INTS15 (integrator complex subunit 15)
- CAPNS1 (calpain small subunit 1)
- CTSH (cathepsin H)
- GAPDH (glyceraldehyde-3-phosphate dehydrogenase)
- ADO (2-aminoethanethiol dioxygenase)
- PIK3R4 (phosphoinositide-3-kinase regulatory subunit 4)
- CENPE (centromere protein E)
- GNL3L (G protein nucleolar 3 like)
- ATXN7L1 (ataxin 7 like 1)
- CYTL1 (cytokine like 1)
- CHEK2 (checkpoint kinase 2)
- CFLAR (CASP8 and FADD like apoptosis regulator)
- ATP11B (ATPase phospholipid transporting 11B (putative))
- CREB1 (cAMP responsive element binding protein 1)
- CALCB (calcitonin related polypeptide beta)
- POLD4 (DNA polymerase delta 4, accessory subunit)
- CSPG5 (chondroitin sulfate proteoglycan 5)
- CHD4 (chromodomain helicase DNA binding protein 4)
- AMBN (ameloblastin)
- GHITM (growth hormone inducible transmembrane protein)
- ATF7IP (activating transcription factor 7 interacting protein)
- IQGAP1 (IQ motif containing GTPase activating protein 1)
- TWF2 (twinfilin actin binding protein 2)
- HCG4 (HLA complex group 4)
- CSN3 (casein kappa)
- DEPDC5 (DEP domain containing 5, GATOR1 subcomplex subunit)
- CUL4A (cullin 4A)
- ARHGAP25 (Rho GTPase activating protein 25)
- GULP1 (GULP PTB domain containing engulfment adaptor 1)
- NPEPL1 (aminopeptidase like 1)
- CREBBP (CREB binding lysine acetyltransferase)
- PHKG2 (phosphorylase kinase catalytic subunit gamma 2)
- EIF3M (eukaryotic translation initiation factor 3 subunit M)
- QTMAN (queuosine-tRNA mannosyltransferase)
- REX1BD (required for excision 1-B domain containing)
- CSPG4 (chondroitin sulfate proteoglycan 4)
- CBX1 (chromobox 1)
- BCR (BCR activator of RhoGEF and GTPase)
- CTDSP1 (CTD small phosphatase 1)
- CRYZ (crystallin zeta)
- BAX (BCL2 associated X, apoptosis regulator)
- RHOV (ras homolog family member V)
- DRAM1 (DNA damage regulated autophagy modulator 1)
- DYRK1B (dual specificity tyrosine phosphorylation regulated kinase 1B)
- DDX3X (DEAD-box helicase 3 X-linked)
- RPN1 (ribophorin I)
- PPARG (peroxisome proliferator activated receptor gamma)
- EML4 (EMAP like 4)
- CEP83 (centrosomal protein 83)
- CACYBP (calcyclin binding protein)
- TBC1D9B (TBC1 domain family member 9B)
- IGFBP1 (insulin like growth factor binding protein 1)
- DDR1 (discoidin domain receptor tyrosine kinase 1)
- CSNK2A1 (casein kinase 2 alpha 1)
- BABAM2 (BRISC and BRCA1 A complex member 2)
- CCL18 (C-C motif chemokine ligand 18)
- ASAP3 (ArfGAP with SH3 domain, ankyrin repeat and PH domain 3)
- CLEC4A (C-type lectin domain family 4 member A)
- CACNA1C (calcium voltage-gated channel subunit alpha1 C)
- PCGF2 (polycomb group ring finger 2)
- COL18A1 (collagen type XVIII alpha 1 chain)
- OXA1L (OXA1L mitochondrial inner membrane insertase)
- SORBS3 (sorbin and SH3 domain containing 3)
- CHD7 (chromodomain helicase DNA binding protein 7)
- BLOC1S1 (biogenesis of lysosomal organelles complex 1 subunit 1)
- YJU2 (YJU2 splicing factor homolog)
- CBL (Cbl proto-oncogene)
- ETHE1 (ETHE1 persulfide dioxygenase)
- COPB2 (coat protein complex I subunit beta 2)
- CDC42EP4 (CDC42 effector protein 4)
- CYP2A7 (cytochrome P450 family 2 subfamily A member 7)
- CEACAM5 (CEA cell adhesion molecule 5)
- CAV1 (caveolin 1)
- ABLIM1 (actin binding LIM protein 1)
- ATP4A (ATPase H+/K+ transporting subunit alpha)
- CYP1A1 (cytochrome P450 family 1 subfamily A member 1)
- CPS1 (carbamoyl-phosphate synthase 1)
- AKT3 (AKT serine/threonine kinase 3)
- BIRC2 (baculoviral IAP repeat containing 2)
- CEP85 (centrosomal protein 85)
- CAPRIN1 (cell cycle associated protein 1)
- CALM1 (calmodulin 1)
- CDK1 (cyclin dependent kinase 1)
- HADHB (hydroxyacyl-CoA dehydrogenase trifunctional multienzyme complex subunit beta)
- ACO2 (aconitase 2)
- GPATCH8 (G-patch domain containing 8)
- AFM (afamin)
